Organism: Homo sapiens
Source: ChEA3 benchmark signatures
Content: genes that go up after a single transcription factor is knocked out, knocked down or overexpressed (GEO study)

Genes (275):
SLC25A3, PPP4C, LDOC1, RPS10, ATP5F1A, TOMM7, MBOAT7, SNRPA, RPS4X, SLC35B1, ASS1, CSNK1A1, PERP, NPC2, PSMC4, MT1X, DIABLO, PPIA, IGSF1, EIF4B, RPLP0, PSMB1, ZNF146, DHX15, PCBP2,
DDOST, SGCG, CCT4, NOMO2, RPL28, H1-10, AARS1, UQCRFS1, EIF3G, PRKCSH, CCN5, ACTR3, SUPT4H1, CTCF, RPS11, PPIH, NMD3, POP4, H1-0, PAFAH1B3, SUCLG1, RPL13A, ALDOA, HSPA9, PGD,
BCKDHA, SEC13, RPS16, EIF3K, RPL29, S100A13, TXNIP, DCXR, KDELR1, PRPF4, IRAK1, MRPS12, UBE2C, COX6B1, PSMD8, SLC25A5, NUTF2, HMGB1, POLR2I, NME1-NME2, RACK1, PCBP1, RPL18AP3, RPL39, HMGN2,
SRPRB, CCNB2, PRPF8, NPM1, RPL22, TPT1, HMGB3, RBMX, TFF3, AP2M1, ARF1, RPL10A, EEF1A2, GMPS, LAGE3, TPM4, TM7SF2, PRMT1, CORO1C, RPS3, RPS7, TMED2, SELENOT, ILF2, PABPC1,
CHMP2A, SRSF9, PTTG1, XRCC6, FOS, ACTG1, TMPO, EIF1, HADHA, ZNF207, RUVBL2, KARS1, COX7A2L, RPL32, RPS28, PTBP1, NDUFV1, EIF4A1, NDUFB7, YBX1, MT2A, HSD17B10, ERGIC3, RPN2, MYB,
TMED10, CLIC3, SLC39A6, GAPDH, TUBB4B, MEST, ATP5F1B, GTF2A2, RBM39, PSMC3, APMAP, DAZAP2, LGALS1, NDUFC2, TECR, HNRNPM, UBE2S, UBE2M, CTSD, RHOA, PNMA1, SARS1, RPN1, RPL14, ANAPC5,
RPL36A, COPG1, PPP1CC, PPP1CA, CST3, AHSA1, COX6A1, ANP32A, RPS5, RPS12, EEF2, ZNF410, BEX3, SNRPD2, FTH1, CLPTM1, ARPC1A, IMPDH2, PSMB2, HNRNPAB, EIF2B2, EEF1A1, VTI1B, IFI30, VPS51,
RPL6, CCT2, RPS14, MYC, RPS19, CDK5RAP3, RPL36, AHCY, NUP107, TST, AP2S1, CANX, TKT, RPLP2, DDX39A, RPL4, ALDH3B2, BANF1, P4HB, H3-3B, LSM4, TBCB, CDC20, NAPA, RPL35,
ATF4, ARPC3, TSEN34, EIF4A2, COX7A2, FBP1, RPS6, RAB8A, RPL13, MAPRE1, HSPA8, ATP2A2, KXD1, GDAP1, HSPBP1, TRIM28, RPS9, PRPF6, CCT7, PPP2CA, BCAP31, BATF, ACTB, RPL15, TNNT1,
HNRNPA1, COPS2, COX5B, RRM2, GDI2, ECH1, TPBG, RTN3, CTNNA1, SRSF2, KRT19, HNRNPF, GARS1, LSR, MAT2A, NDUFA2, ATP1B1, PHB2, SPINT2, CAPNS1, NOP53, RPL18, SFPQ, ZNF274, MORF4L2,
HNRNPR, IER2, HNRNPU, AP3S1, PSEN1, PIGT, CNBP, PPP2R1A, GET3, TMX1, PFDN5, TPX2, RAN, BTF3, LTA4H, SNRPG, FIBP, ETHE1, EEF1D, RPL7A, LXN, GDE1, SEC61A1, HEXIM1, BAMBI

Experiment: DLX4 OE HUMAN GSE21657 CREEDSID GENE 2160 UP
